Organism: Homo sapiens
Source: Enrichr library LINCS L1000 Chem Pert Consensus Sigs
Set type: genes differentially expressed after treatment with a drug or compound
Resource: https://maayanlab.cloud/sigcom-lincs/#/Download

Up-regulated or higher (247):
ABLIM1, ADCY9, ADGRG6, ADIRF, ADRB2, AGTR1, AHNAK, AHR, AKAP12, AKT3, ALCAM, AMIGO2, AMOTL2, ANXA1, ANXA2, ANXA3, ANXA5, AOX1, APLP2, AREG, ARHGAP29, ARHGEF10, ARID5B, ARMCX1, ATP6V1D,
BASP1, BAZ2B, BIRC2, CALD1, CAMK2N1, CARHSP1, CAV1, CAV2, CAVIN2, CCN1, CCN2, CCNG2, CD200, CD55, CDC25B, CDKN1C, CHIC2, CHN2, CITED2, CLDN3, CLDN4, CLU, CNN3, COL10A1, COL18A1,
CRIM1, CST1, CTBP2, CTSV, CYBRD1, DAAM1, DCPH1, DEPP1, DKK1, DKK3, DNAJA3, DPYSL2, DRAM1, DSE, DUSP4, DUSP5, ECT2, EDN1, EFEMP1, EFHD1, EGFR, EGR3, ELK3, ENPP1, EPS15,
ESR1, EZR, F2R, F2RL1, FAM171A1, FARP1, FBXO34, FGFR1, FILIP1L, FOXN3, FRY, FST, FSTL1, GABRP, GCH1, GDF15, GMPR, GNB5, GREB1, GULP1, HBP1, HECA, HGSNAT, HMGB2, HOXC6,
HSD17B11, HSPA2, IARS2, IFITM1, IFITM2, IFITM3, IGF2BP3, IGFBP2, INPP4B, IRS1, IRS2, ITFG1, ITGB5, JADE3, JMJD1C, JUND, KANK1, KLF6, KLK10, KLK5, KLK6, KLK7, KLK8, KRT23, LAMC1,
LAMP5, LBH, LEPR, LGALS3, LTBP2, MAMLD1, MAP4K5, MARCKSL1, MBNL2, MELK, MICB, MPDZ, MSLN, MT2A, MTMR11, MYBL1, MYC, MYO6, MYOF, NAV2, NEDD9, NEK7, NINL, NR2F2, NT5E,
NUAK1, OAT, OPN3, OSR2, OXTR, PALLD, PCCA, PCMTD2, PCNA, PDGFC, PDGFRL, PDP1, PGRMC2, PHACTR2, PHTF2, PIK3CA, PKD2, PLAAT3, PLAU, PLSCR4, PROM1, PRRG1, PRSS23, PSIP1, PTGER3,
PTK2, PXDC1, PXDN, RAB11FIP1, RAB40B, RAPGEF2, RASSF2, RBP1, RBPMS, RECK, REXO2, RFTN1, RHBDF1, RRAS2, SAMD4A, SAP30, SAV1, SCGB1D2, SERPINB9, SERPINE1, SFRP1, SFRP4, SGK1, SH3BP4, SIAH2,
SLC31A2, SLC5A6, SMAD3, SMC1A, SMS, SMURF2, SOX17, SOX4, STAR, STX7, SUN1, SWAP70, SYT1, TACC1, TACSTD2, TBC1D4, TBC1D9, TBL1X, TFAP2C, TFF1, TFPI2, TGFBR2, TGIF1, THBS1, TIPARP,
TJP2, TM4SF1, TMEM123, TMPRSS3, TMX4, TNFSF10, TPM1, TSC22D2, TSPAN4, TUBB6, UGCG, VCAM1, VCL, VGLL4, VTCN1, WDTC1, WEE1, WT1, ZBTB18, ZFPM2, ZNF185, ZNF217

Down-regulated or lower (249):
A2M, ABCG2, ABHD6, ACP6, ADAMDEC1, ADGRL3, AGT, AHCYL2, AHNAK2, AK1, AKR1B10, AKR1C1, AKR1C2, ALDH3B2, ALDOA, ALOX5, ALOX5AP, ANGPT1, AQP3, AQP4, ARFIP2, ASNS, ASPH, ATP1A2, BCL2A1,
BIN2, BMI1, BMP5, C1QA, C1QB, C3AR1, C5AR1, CA12, CA2, CADM1, CALML4, CCDC86, CCL18, CCL4, CCL8, CCR1, CD14, CD163, CD209, CD53, CD69, CDCP1, CDH19, CEACAM6, CEACAM8,
CH25H, CHI3L1, CIB1, CKAP4, CKB, CLC, CLCA1, CLEC2B, CLEC7A, COL3A1, COL6A2, COMMD3, CPA3, CPE, CXCL13, CYC1, CYTIP, DDIT3, DDIT4, DDX39A, DHRS9, DMBT1, EGLN3, EIF5, EPHA3,
EXOSC4, FABP1, FABP5, FABP7, FAH, FAM107A, FCER1A, FCER1G, FCGBP, FCGR3B, FGG, FKBP11, FLAD1, FOXF1, FPR1, FPR3, G0S2, GCG, GLUL, GNA11, GOLT1B, GPM6B, GZMB, HAS2, HEY1,
HMGCS2, HP, HPGD, HPGDS, HSPA6, ID1, IDH3A, IFI44L, IFIT1, IFRD1, IRAK1, ITGAM, ITM2C, JCHAIN, JMJD6, KRT20, KYNU, LAGE3, LCP2, LMO3, LMO4, LPL, LRRN3, LTBP1, LTF,
LUM, LYPD1, MAF, MAGEA12, MAGEA3, MAGEA6, MAP2K6, MB, ME2, MMP12, MOCOS, MOXD1, MS4A4A, MS4A6A, MSR1, MT1M, MXRA5, MZB1, NAMPT, NAT1, NCAM1, NCF4, NDN, NDNF, NDRG1,
NDUFS6, NDUFS8, NELL2, NGRN, NOTCH1, NPL, NRIP3, OLFM1, ORM1, PCDH17, PCDH9, PCOLCE, PCOLCE2, PCSK1, PCSK1N, PDE4DIP, PECR, PHGDH, PIK3R3, PITX1, PLPP3, PLVAP, PMP2, POSTN, POU2AF1,
PPIF, PRR7, PSMD10, PTP4A1, PTPN7, PTPRN2, PTPRZ1, RBM34, RCAN2, RGS1, RGS2, RNASE6, RNF128, ROBO1, S100A2, S100A8, S100A9, S100B, S100P, SAC3D1, SAMM50, SAMSN1, SCG2, SCO2, SCRG1,
SCYL3, SELENOP, SERPINI1, SFTPA2, SFTPB, SFTPD, SIX2, SLA, SLC26A2, SLC2A5, SLC4A4, SLC6A8, SLCO2B1, SLPI, SNX7, SORBS1, SPARCL1, SPINK1, SPOCK2, SPP1, SRPRB, SSBP2, SSR4, STUB1, TBC1D31,
TBL2, TCN1, TDO2, TENT5A, TMEM100, TMEM45A, TNC, TNFAIP6, TNFRSF17, TPSAB1, TPSB2, TRAF3IP2, TREM1, TSPAN13, TTC13, TUBA4A, TYMP, TYROBP, UAP1, USP18, VSIG4, WDR7, ZG16, ZIC1

Gene set: GSK-690693
